Gene set: GSE165647_0_v_3_cry2_mouse
Species: Mus musculus (genes given as human orthologs)
Database: Harmonizome dataset RummaGEO Gene Perturbation Signatures
Description: sample empty vector control low density âx80x93 biological replicate mefs /variation stable overexpression c myc 150 cells/well mouse embryonic fibroblasts vs sample cry2 s510l low density âx80x93 biological replicate mefs /variation stable overexpression c myc 150 cells/well mouse embryonic fibroblasts (RummaGEO, )
Study: GSE165647
Link: https://rummageo.com/term-search?q=GSE165647
Set type: gene perturbation
Association: gene-gene perturbation associations by differential expression of genes across RNA-seq samples from NCBI GEO
Measurement: gene expression by RNA-seq

Increased expression (42):
ABTB2, AGFG2, APOLD1, CBLL1, CCDC81, DDI2, DNAJC22, EIF2B4, ETS1, FBXL16, FBXO44, GOLPH3, HELB, HMCN1, IGSF1, LRIG1, MAML2, MATN1, MFAP3, MOK, MYRF, NAP1L2, NRM, PDLIM4, PHACTR1,
PHF1, POMGNT2, PRPS1, RBBP9, RUSC1, SEC31A, SLC13A2, SMIM9, SOX8, TAB2, TCF24, TMEM129, TMEM169, TP53BP2, TSPAN15, UBR7, ZFPM2

Decreased expression (20):
GGTA1 SERPINA9 KIAA1210 EYA2 DCUN1D5 ABCG2 DCAF17 ASIC4 GTF2A1 CTXND1 SPMIP7 LMNA ANKRD16 TNFRSF10B CD28 RNPC3 RPLP2 SH3KBP1 NR1H4 TIE1
